Organism: Mus musculus
Source: Enrichr library Drug Perturbations from GEO
Set type: genes differentially expressed after treatment with a drug or compound
Resource: http://www.ncbi.nlm.nih.gov/geo/

Up-regulated or higher (298):
1110004F10Rik, 5730408K05Rik, Abcg2, Abracl, Acaa2, Acly, Actg1, Actr2, Ahcy, Akr1a1, Aldh2, Anp32b, Anxa1, Ap1ar, Arpc3, Atp5f1a, Atp5f1c, Atp5if1, Atp5mk, B2m, Bax, Bcap31, Bex4, Bmi1, Bpgm,
Brk1, Btf3, Btg2, Bud31, Ca2, Ccng1, Cd63, Cd81, Cd9, Cdkn1a, Chtop, Clca1, Cox17, Cox6a1, Cox6c, Cox7b, Cox7c, Cstb, Ctsl, Cul4a, Cyb5a, Cyb5r4, Cyp4b1, Cyp4v3, Dctn3,
Ddit4, Dnajb11, Dpm1, Dscaml1, Dstn, Dtd1, Dynll1, Dynlrb1, Ech1, Ei24, Eif3j1, Eif3k, Elob, Emg1, Emp3, Eng, Epb41l4aos, Erh, Fcf1, Fkbp1a, Fmc1, Frrs1, Fth1, Ftl1-ps2, G3bp1,
Gabarapl1, Gapdh, Gart, Glrx3, Cycs, Gm11353, Gm12693, GM19491, Gng5, Gpi1, Gsto1, H2-T11-ps, H2az1, H3f3b, Hdgf, Hint1, Hk1, Hmgn1, Hnrnph1, Hsd17b10, Hspa8, Hspd1, Hypk, Ier2, Ifi27,
Ifitm3, Igtp, Impdh2, Irf9, Irgm2, Itgb1, Itm2b, Itm2c, Lamtor5, LOC100044627, LOC100045848, Lrba, Lrrc58, Lrrc59, Lsm3, Lsm7, Ltb, Ly6a, M6pr-ps, Mad2l1bp, Maf1, Marchf5, Mdh2, Mff, Micos10,
Morf4l1, Morf4l2, Mrfap1, Mtv43, Myadm, Myl12a, Myl12b, Mylk, Napsa, Ndufa5, Ndufa8, Ndufb5, Nhp2, Nomo1, Nop10, Nras, Nsun2, Nudt3, Ostc, Pabpc4, Paip2b, Park7, Parp2, Pcbp2, Pcna,
Pdcd4, Pdcd5, Pdk3, Pdzk1ip1, Pgam1, Pgk1, Pkp4, Pla2g12a, Polr2f, Polr2g, Polr2k, Pomp, Pon2, Ppa1, Ppia, Ppib, Prdx6, Psma2, Psma6, Psmb10, Psmb2, Psmb3, Psmb6, Psmb8, Psmc6,
Psmd1, Psme1, Ptprcap, Rab26os, Rabac1, Rabggtb, Rac2, Ran, Ranbp1, Rasl11b, Rbm14, Rbm17, Rbm3, Rbm8a, Rnaset2a, Rnf181, Rnf4, Rnf7, Romo1, Rpl10, Rpl13, Rpl13a, Rpl18, Rpl19, Rpl21,
Rpl23a, Rpl27a, Rpl36, Rpl36a, Rpl37, Rpl37a, Rpl41, Rpl7a, Rpl8, Rplp0, Rplp1, Rps10, Rps15a, Rps16-ps2, Rps17, Rps19, Rps2, Rps23, Rps26, Rps27a, Rps27rt, Rps5, Rps6, Rps7, Rpsa-ps10,
S100a10, S100a11, S100a6, Sdhb, Sec11a, Sec61a1, Sec61g, Selenof, Selenok, Sem1, Serinc3, Serp1, Serpina3g, Sf3b6, Sft2d1, Skp1, Slc25a4, Slc3a2, Slc50a1, Slc66a3, Slc7a5, Smarca2, Smarcd2, Snhg1, Snhg5,
Snhg6, Snrnp25, Snrpb, Snrpd2, Snrpd3, Snx6, Sod1, Sod2, Spg21, Srgn, Srp14, Ssrp1, Steep1, Surf2, Surf4, Taf1d, Tapbp, Tceal9, Tfdp1, Tff1, Tgoln1, Tgtp1, Tmem176a, Tmem176b, Tmem223,
Tmem234, Tmsb4x, Tob1, Tomm7, Top2b, Tpi1, Tprg1l, Ubb, Ubc, Ubl5, Unc50, Uqcrb, Uqcrc2, Uqcrq, Use1, Vamp5, Vps28, Vps29, Wdr45, Ybx1, Ywhaq, Zfp706, Zmat3

Down-regulated or lower (302):
2410002F23Rik, 4833441D16Rik, 6430706D22Rik, AA407107, Acox1, Adipor2, Ago2, Ahcyl1, Ahnak, AI503316, Akirin2, Ammecr1l, Ankrd33b, Arf4, Arfgap2, Arglu1, Arl4c, Armcx2, Arpc2, Atp2a3, Atp5pf, Atxn2, AU020206, Bach1, Basp1,
Baz1b, Bcl10, Bcl6, Becn1, Blcap, Bltp3a, Bnip2, Bnip3l, Brd4, Brox, C80012, Calm2, Capn7, Capza1, Cbfb, Cct4, Cd164, Cd1d1, Cd1d2, Cd24a, Cd47, Cd93, Cebpz, Cenpa, Chd1,
Chd4, Chrnb1, Chuk, Clic4, Clk1, Cltc, Cmip, Cmpk1, Cnbp, Cog6, Crem, Crip1, Csnk1a1, Ctdsp2, Ctla2a, Ctla2b, Ctnnb1, Cul3, Cytip, D2Ertd63e, Ddx17, Ddx5, Ddx6, Degs1, Dek,
Dennd5a, Dhx36, Dhx9, Dnaaf10, Dnaja1, Dusp1, Dynll2, Eef1a1, Eef2, Eif1, Eif2s2, Eif4a2, Eif5, Elovl5, Eprs1, Etnk1, Ewsr1, Fam107b, Fam171a1, Fam76b, Fam98a, Fbxo45, Fnta, Fos, Fosb,
Fryl, Gabarap, Gabbr1, Gas5, Gdi1, Ggnbp2, Gltp, Glud1, Gm10845, Gm11847, Gm15772, GM19558, Gm4354, Gm6570, Gm7367, Gnai3, Gpd2, Gsk3a, Gtf2i, H2-Q7, Hccs, Hdlbp, Hgs, Hif1a, Hnrnph3,
Hnrnpr, Hprt1, Hspa9, Ice1, Ifi203, Ifi211, Igf1r, Igkc, Igkv6-23, Ilrun, Inppl1, Isca1, Isoc1, Itsn1, Ivns1abp, Jarid2, Jun, Jund, Kat7, Kctd12, Klf3, Klf4, Klf9, Kmt5a, Lamp1,
Laptm5, Larp1, Lats2, Ldha, Lmo2, LOC674800, Ly6c1, Macf1, Maea, Mapk14, Mapk6, Marchf6, Mat2a, Mcl1, Med1, Med12, Mef2d, Mia2, Midn, Mir142hg, Myb, Myef2, Nbr1, Ndufb11, Nek7,
Nfkb1, Nisch, Npm1, Nrip1, Nsa2, Nucleolin, Numa1, Nup62, Oga, Ogt, Pabpc1, Pcx, Pdha1, Pdhb, Pds5a, Pisd, Plac8, Plekhb2, Plgrkt, Plscr1, Pnrc2, Polr2m, Ppm1g, Ppp1r15b, Ppp1r18,
Ppp2r5a, Pptc7, Prkar1a, Prpf38b, Prpf6, Psma3, Ptk2b, Ptma, Ptp4a1, Ptp4a2, Ptpn1, Pum2, Pura, R3hdm1, Rab5a, Rab5if, Rab6a, Rac1, Rack1, Rad21, Ralbp1, Rbbp7, Rela, Retreg1, Rgs2,
Rpl22l1, Rpl28, Rpl3, Rpl5, Rps11, Rps18-ps6, Rps24, Rps28, Rps3, Rps3a1, Rps4x, Rsrp1, Sar1a, Saraf, Sec24c, Sec61a2, Sf3b1, Shisa5, Ski, Slc12a2, Slc20a1, Slc39a7, Slk, Smad2, Smarcc1,
Smc4, Son, Sp1, Add1, Srrm1, Srrt, Srsf11, Srsf5, Srsf7, Ss18, St8sia4, Stat5a, Stx4a, Sun2, Tab2, Tagln2, Tax1bp1, Tbl1xr1, Tia1, Tial1, Tiparp, Tmem165, Tmod3, Tnpo2, Tpt1,
Trafd1, Trim25, Tsc22d1, Tut7, Txnrd1, Ubap2, Ubp1, Upf3b, Uqcrh, Usp1, Usp7, Vbp1, Vmp1, Was, Wbp1l, Wnk1, Wsb1, Ythdc1, Ywhah, Ywhaz, Zbtb2, Zc3h11a, Zfand5, Zfp281, Zfp36l2,
Zfp598, Zfr

Set: 5-Fluorouracil 3385 mouse GSE1559 sample 3635
Study: GSE1559
